Gene set: BRD-K38477985_-666_HEPG2_6.0_h_10.0_um
Species: Homo sapiens
Database: Harmonizome dataset LINCS L1000 CMAP Signatures of Differentially Expressed Genes for Small Molecules
Set type: small molecule perturbation
Association: gene-small molecule associations by differential expression of gene following small molecule perturbation
Measurement: gene expression by L1000 assay

Increased expression (55):
ALDH1A3, ATF3, ATM, CAMK2N1, CCN1, CFLAR, CHIC2, CXCL8, DDIT3, DDIT4, DUSP2, EGR1, EGR3, EREG, F2RL1, FOSB, FOSL1, FOSL2, GADD45A, GEM, H1-0, HBEGF, HBP1, HERPUD1, IER2,
IER3, IGFBP5, IGHD, IGHM, JUNB, KLF6, KLF9, KRT23, LIF, MAFF, MCL1, MOXD1, MTHFD2, MYC, NEBL, PHLDA1, PHLDA2, PPP1R15A, RANBP2, RB1CC1, REL, RGCC, RND3, SERPINE1, SPRY2,
SQSTM1, SYNJ2, TGM2, ZFP36, ZFP36L1

Decreased expression (17):
TFRC, PAPSS2, ITM2A, GJA1, LAPTM4B, MFAP5, MACIR, NME4, CCNB2, TLR4, SKP2, DPYSL3, CDH1, VCAN, SLC4A4, CXCL5, SNRNP25
